Metolazone
Homo sapiens, Enrichr library Proteomics Drug Atlas 2023

Set type: proteins whose abundance changes after treatment with a compound
Resource: https://www.nature.com/articles/s41587-022-01539-0

Up-regulated or higher (148):
ADARB1, GPRC5B, DPF1, ARID5B, AZIN1, NADK, MSLN, AP1S2, RUFY3, SEL1L3, SSNA1, PLPP6, PLK4, TUBD1, YBX3, KLHL42, JMJD8, KLHL5, CKMT2, ADAT2, SAMD12, PFN2, CECR2, DDT, SARDH,
ZNF696, NCOR1, MYH4, TNNC2, CHMP3, ZSWIM1, KLF10, SLX4, NR1D2, ATG4D, SIX5, FGFR1, FEM1A, RASSF7, SLC41A3, PKMYT1, TRIM9, ZNF771, FAM174A, ZNF337, RNF111, FAM117A, ANKRD26, PROSER3, CST6,
TYRO3, CDC34, SON, CXXC5, UROS, LRFN1, RPL26, ZNF655, TCF7, ZNF778, ARHGEF19, GLI4, GPBP1, UNC93B1, ZNF513, UBE2G2, BBS1, UBE2W, CYP2U1, REXO1, MYH3, FAR2, NUDT18, KMT5A, IRAK2,
RAB4B, ODC1, FBXO31, CSNK1G2, BTBD7, LIPT2, COMTD1, PPFIBP1, HNRNPK, KMT5C, NFIB, CORO2B, UBXN2B, RNF145, OGG1, PRR3, FUT1, EIF1AX, CCDC85B, IKZF5, BAIAP2, TBC1D25, GGT1, SAYSD1, SCLT1,
PLEK, CEP63, PPP2CA, IQCJ-SCHIP1, IQSEC2, MOCS1, BDP1, ARHGAP19, ZBTB38, LSM3, MAP3K5, AXL, ZNF175, KLC1, SH3RF2, ZNF888, ELF4, H3C1, DNAAF2, FGFR4, PRIMPOL, UNC13A, ZCCHC10, HOXB7, SNPH,
ANP32A, SPRYD3, SERF2, ZNF3, HIVEP1, ZNF566, SLC67A1, YIF1B, METRN, PFKFB1, ARL14EP, CALU, TMEM192, MAFF, BTBD10, PPP1R2B, MAP1A, ZNF189, ASIC1, ABRACL, ZNF174, USP19, CCHCR1

Down-regulated or lower (141):
ABHD18, ACTL8, ADGRL1, AGAP1, AGTRAP, ANKRD18B, ANKRD39, ARAP2, ARHGEF4, ARHGEF40, ATE1, ATF3, BCL3, BCLAF3, BET1, BLOC1S5, CA3, CA8, CALM2, CASP10, CASP9, CBX7, CCDC158, CCDC9, CCN3,
CCPG1, CDCA3, CDK18, CENPT, CHCHD4, CHMP4C, CHST15, CLTA, CNTN1, COL6A3, CYBA, DAP, DCLK2, DEPTOR, DGKH, DHRS13, DNAH6, DUSP14, DZIP3, EID2, ERCC6L2, ERG28, FAAH2, FBXW7, FCHO1,
FCHSD2, FITM2, FLNB, FN1, FOSB, GDF15, GFOD2, GMCL1, GNAZ, GREB1, HGFAC, HKDC1, HOXA10, HOXB9, HPS1, HSPG2, IGFBP6, IMMT, INHBA, IRX4, ITGB1, JAK3, JPT1, KDELR1, KDELR2,
LRP1, LZTS1, MAF1, MARCKS, MARCKSL1, MBOAT2, MBTD1, MLLT6, MTG1, MTMR4, MYL3, MYL6, NDFIP1, NDUFA11, NDUFAB1, NEU3, NFE2L2, NOS3, NR4A2, NUCB1, OASL, OSTM1, PCMTD1, PEMT, PGPEP1,
PHF12, PLPP3, POF1B, POLR2M, PPP2R5C, PRG4, PTPDC1, RABEP2, RARG, RBM47, RBX1, REEP1, S100A14, SAXO6, SELENOT, SEMA3B, SERPINE1, SH2D5, SLC25A28, SLC35B1, SLC35B3, SLC41A2, SLC4A11, SRXN1, SYNPO,
TMEM120B, TMEM177, TMEM248, TMEM63A, TSPAN3, TULP4, UNKL, VIM, VTN, XIRP1, YIPF6, ZNF503, ZNF594, ZNF740, ZNF8, ZNF92
